GTF3C4
Homo sapiens, CM4AI KOLF21J CRISPRi Gene Perturbation Atlas, Harmonizome

Up-regulated genes (281):
CWH43, NDST4, SMIM35, KCND2, BAIAP3, CST7, FERMT3, DRD4, PCDHB8, PDS5B, DUOXA1, DSCC1, HPSE2, NXPH3, SLC6A12, ZNF514, TRAM1L1, KCNK9, EFCAB9, MYO1G, PDZD9, EPHB1, SLC25A18, PGAM2, TFAP2B,
KCTD4, PCDHB11, NPR3, PAQR9, PSAT1, ZCCHC12, SLC9A3, IFI27L2, C1RL, NR2F2, C11orf16, TUBA3D, B3GALT6, TBC1D13, RASGRP3, OR9H1, HRH4, DDC, ELAVL4, HORMAD2, SPA17, SHCBP1L, ASPA, CX3CR1, ZNF107,
ARHGAP15, SOWAHB, SCAND1, MEP1B, ARL5C, TCP11X2, THUMPD3, ANKRD34A, CDKN1C, MCM9, PATJ, P3R3URF, LIPA, ATP8B1, ST8SIA4, KAT14, TEX101, MDH1, PLET1, DDIT4, MAPK8IP2, MST1, OR13A1, C1orf162, PPP1R11,
VSTM5, SNTB1, PRAMEF20, CDT1, KCNIP1, TNFSF9, DLX4, GOT1, IRX4, ELOA2, DBH, FUT3, HABP2, GCNT3, SF3B2, PRDM6, LILRA6, PCDHGA12, CEACAM5, FZD9, DQX1, AGR2, SOX1, PTCRA, MS4A7,
RTN4RL2, PNMA6F, ESAM, ANKRD55, PNMA8C, PSMB2, NT5C1B, LOC124903372, PTP4A2, ZC3H12D, VEZT, MEIS2, PPP1R14C, YIPF7, AP4B1, AP2S1, PHB2, TEX29, SERPINA11, CES1, MAP1B, MCC, GSDMB, TMEM86B, C3orf85,
SPTAN1, CIMIP2A, ADAMTSL3, USP3, ELF1, CD274, LOC124906892, CCDC66, KCNK7, ANAPC10, TRAFD1, TRIM55, URGCP, TAS1R1, GP1BB, CKS1B, TSEN15, RGPD4, LOC124905976, ZDHHC23, RNF220, EQTN, HTR1B, GSTT4, SFRP1,
IRX1, SLC22A11, CCL24, ADAM20, DLL4, ADM5, ADCY4, FOXP4, FASTKD3, SLC7A5, LGALS14, MBD4, EGLN1, LCMT2, NID2, PCDH17, COX20, ASCL5, CFI, ACSM1, TPI1, RIMBP2, USP17L7, ABCC11, STK16,
PEX11G, KLHL35, CTSE, FYN, ZFP28, GARS1, ZNF423, AZGP1, BATF2, ZNF747, MS4A4E, HOATZ, MMP3, DHRS9, ADAM12, SEPTIN7, ADTRP, MYCBPAP, RGS6, CIROP, RAB38, NME8, TEX26, EYA2, CELA2B,
STXBP5L, MFAP1, ZNF20, PCDH8, TMEM275, KRTAP3-1, TMEM229B, CFHR3, ZNF557, CFDP1, PDGFC, FST, NKAPL, RAB40C, DYNAP, RPA4, ROBO1, H3-4, PECAM1, ANXA10, CXCR2, TSPAN32, SLC32A1, MACIR, H4C14,
MOBP, FXYD3, VMO1, FUT6, CHIC1, CDC14A, TSPAN15, HNF1B, PRSS38, DDOST, C4orf54, GOLGA8J, TMX4, COL6A6, RGPD3, DLX5, NPIPB9, DEFB106B, ATXN2L, ULBP1, ALOX15, UPF3A, SLC1A5, GREM1, PLGLB1,
TTC24, NUGGC, YIF1B, COL4A3, IFITM3, TET3, TEX53, NDRG1, RNF224, CHTF8, SPMIP1, ACRBP, SIM1, BTC, CABCOCO1, SPINK13, SLC38A1, TENM2, MRPL52, FOXR1, CISH, KLB, MPHOSPH9, CLEC1A, NOX3,
CBX8, GPR26, DLK1, CUL4A, GULP1, SLC75A1
